Set: PAIP2
Species: Homo sapiens
Database: Harmonizome dataset CM4AI KOLF21J CRISPRi Gene Perturbation Atlas
Description: poly(A) binding protein interacting protein 2.  (NCBI Entrez Gene Database, 51247)
Set type: gene perturbation
Association: gene-gene perturbation associations by differential expression of gene A following perturbation of gene B
Measurement: gene expression by RNA-seq

Increased expression (267):
PAX7, IRF4, PENK, TRIM10, CLEC5A, KCND3, CHAT, MORN5, NOS2, GCOM1, AXDND1, SCIMP, FAM221B, C7orf57, TM4SF1, TBC1D26, FAM186A, NFAM1, VIT, TEX36, NPY2R, LCP2, LCNL1, PTGS1, SPINT4,
OTP, PDK4, RAD51AP2, SLC6A19, ADIPOQ, CNTNAP4, HGD, PDE6C, CAMP, SPAM1, SACK1A, WDR87, CYP2E1, LURAP1L, NPAP1, SLC6A4, GLUD2, RRAD, OR51T1, DIO1, VSX1, ACOT12, MPL, G6PC2, LGALS4,
LGALS2, ZAP70, MUC20, LRRC66, CIITA, RGL4, ZNF556, MS4A14, KCNE1, F2, ADAT3, HIPK4, NPIPA8, HES2, FAM90A12, C9orf43, SLC2A2, TMPRSS4, SMPX, BDKRB1, TSPAN8, ZNF705G, CNTN6, DYNAP, ACE2,
ROPN1, ST6GALNAC2, AVPR1B, PNMA6F, CIMAP1B, LOC124903233, FYB2, LHFPL7, GSG1L2, CLEC20A, GARIN1A, OTOA, GBP6, C3AR1, FAM131C, ARHGAP15, PCDHA7, ATP13A4, COXFA4L3, FPR1, SLC22A11, WEE2, NTRK2, PIGZ, GJA3,
RNF17, PLEKHG7, TMIE, DSG1, C9, MS4A13, PIWIL1, PRR18, KLRF1, KLRF2, PGC, NHLRC1, CXCL16, SCN10A, IL31RA, CST11, INCA1, TNR, KLHL6, CRYBB2, SAMD5, CXCR5, CXCR6, GLOD5, NOX1,
OCM, CST1, CLDN34, PAG1, OTOP2, ZNF366, DMRT1, HTR1B, TPPP3, CDHR5, OXGR1, ADAMDEC1, SPATA9, TMEM204, TEKT5, TRIM55, IL1B, ISLR, SERPINA6, ENTPD8, DRD1, C6orf15, THBD, SLC6A17, FSHR,
CFAP47, C2orf66, FAM135B, ANKS4B, KLHL41, PRM1, WFDC1, XK, SPRN, GSDMA, LHX2, KCNA7, IFITM10, TGM6, CCDC166, KCNA2, CIB4, ORM2, MMP10, AHSG, ETV3L, ITGA8, ICAM5, SMPD1, ASCL2,
WNT6, NLRP3, LANCL3, OR51I2, GALNT15, WFDC10A, FGF17, NXNL1, ABCA13, OR56B1, SLC38A8, ACSM1, SLC6A20, ALDH3A1, CD28, GPX2, TRHR, MUC1, CRIP2, PHETA2, PPP1R12C, RNPS1, TSR2, CALD1, ZNF543,
FANCD2OS, CASP8, CKLF, PLIN5, ASB1, STOX2, SGCZ, PLPPR4, ABHD17B, VHL, SPPL2A, GPR82, PMM2, GOLGA8R, FCGR2A, SPAG16, MMP21, PGBD4, GJA4, ACRBP, SHOX2, VAV1, ZMAT2, MAP2K5, AFF1,
IL2RA, TP53INP1, ZNF550, COX20, NDUFA10, INPP5A, GPR161, ADAT1, EMD, KLF4, TMEM171, RPL36A, CDH3, MRPL39, ZNF865, SNAPC4, RHBDF1, SH3BGRL2, PROCR, RRAGC, ZNF615, SNED1, AMACR, GPR137B, NCBP2AS2,
MEF2A, FAM199X, GAREM2, PRKCQ, ISG20L2, LSM1, NDUFAF6, TMEM9, CLDN1, DSE, STK11IP, ALK, MAGEH1, TMEM37, SGCB, RNF214, RALGDS

Decreased expression (112):
- PAIP2 (poly(A) binding protein interacting protein 2)
- VIL1 (villin 1)
- TBC1D9 (TBC1 domain family member 9)
- TRPC3 (transient receptor potential cation channel subfamily C member 3)
- FDXACB1 (ferredoxin-fold anticodon binding domain containing 1)
- SPACDR (sperm acrosome developmental regulator)
- CCR3 (C-C motif chemokine receptor 3)
- ACRV1 (acrosomal vesicle protein 1)
- PNPLA1 (patatin like domain 1, omega-hydroxyceramide transacylase)
- GMFG (glia maturation factor gamma)
- LPO (lactoperoxidase)
- GRK7 (G protein-coupled receptor kinase 7)
- CHRNB2 (cholinergic receptor nicotinic beta 2 subunit)
- PSCA (prostate stem cell antigen)
- TRIM58 (tripartite motif containing 58)
- RAD9B (RAD9 checkpoint clamp component B)
- DLEC1 (DLEC1 cilia and flagella associated protein)
- CATSPERT (catsper channel auxiliary subunit tau)
- SAXO4 (stabilizer of axonemal microtubules 4)
- MUSK (muscle associated receptor tyrosine kinase)
- INSM1 (INSM transcriptional repressor 1)
- SPTBN5 (spectrin beta, non-erythrocytic 5)
- CD300A (CD300a molecule)
- FRMPD1 (FERM and PDZ domain containing 1)
- SRRM5 (serine/arginine repetitive matrix 5)
- PLCB1 (phospholipase C beta 1)
- RDH5 (retinol dehydrogenase 5)
- L3MBTL3 (L3MBTL histone methyl-lysine binding protein 3)
- STRBP (spermatid perinuclear RNA binding protein)
- COL6A6 (collagen type VI alpha 6 chain)
- EXOC3L2 (exocyst complex component 3 like 2)
- SLC35C1 (solute carrier family 35 member C1)
- ZNF43 (zinc finger protein 43)
- C11orf98 (chromosome 11 open reading frame 98)
- SLC25A22 (solute carrier family 25 member 22)
- DENND5A (DENN domain containing 5A)
- NIPAL1 (NIPA like domain containing 1)
- ATAD3A (ATPase family AAA domain containing 3A)
- RHBDL2 (rhomboid like 2)
- ATPAF1 (ATP synthase mitochondrial F1 complex assembly factor 1)
- CIMAP3 (ciliary microtubule associated protein 3)
- ADAMTS18 (ADAM metallopeptidase with thrombospondin type 1 motif 18)
- CCDC183 (coiled-coil domain containing 183)
- KCNAB3 (potassium voltage-gated channel subfamily A regulatory beta subunit 3)
- ST8SIA4 (ST8 alpha-N-acetyl-neuraminide alpha-2,8-sialyltransferase 4)
- ZCCHC2 (zinc finger CCHC-type containing 2)
- ZCCHC9 (zinc finger CCHC-type containing 9)
- PPM1L (protein phosphatase, Mg2+/Mn2+ dependent 1L)
- TMEM184C (transmembrane protein 184C)
- CEP170B (centrosomal protein 170B)
- SUGP2 (SURP and G-patch domain containing 2)
- EMC7 (ER membrane protein complex subunit 7)
- MPDZ (multiple PDZ domain crumbs cell polarity complex component)
- CCT3 (chaperonin containing TCP1 subunit 3)
- SLC60A2 (solute carrier family 60 member 2)
- RCOR1 (REST corepressor 1)
- CUL5 (cullin 5)
- KLF5 (KLF transcription factor 5)
- PNMA8B (PNMA family member 8B)
- DXO (decapping exoribonuclease)
- TSPAN6 (tetraspanin 6)
- FAM24B (family with sequence similarity 24 member B)
- VPS13B (vacuolar protein sorting 13 homolog B)
- PCBD1 (pterin-4 alpha-carbinolamine dehydratase 1)
- GPR137 (G protein-coupled receptor 137)
- TEDC2 (tubulin epsilon and delta complex 2)
- WNT5A (Wnt family member 5A)
- ZC3H12A (zinc finger CCCH-type containing 12A)
- IAPP (islet amyloid polypeptide)
- TCF3 (transcription factor 3)
- DMAP1 (DNA methyltransferase 1 associated protein 1)
- ORAI1 (ORAI calcium release-activated calcium modulator 1)
- E2F1 (E2F transcription factor 1)
- PRKG1 (protein kinase cGMP-dependent 1)
- PLGRKT (plasminogen receptor with a C-terminal lysine)
- H2BC12 (H2B clustered histone 12)
- ZNF837 (zinc finger protein 837)
- HHAT (hedgehog acyltransferase)
- ZNF792 (zinc finger protein 792)
- RNF115 (ring finger protein 115)
- ARID2 (AT-rich interaction domain 2)
- CATSPERQ (catsper channel auxiliary subunit theta)
- MDK (midkine)
- SLC25A14 (solute carrier family 25 member 14)
- CYP11A1 (cytochrome P450 family 11 subfamily A member 1)
- PDCL3 (phosducin like 3)
- CCDC39 (coiled-coil domain 39 molecular ruler complex subunit)
- TMEM132B (transmembrane protein 132B)
- MT1E (metallothionein 1E)
- VAC14 (VAC14 component of PIKFYVE complex)
- SERINC5 (serine incorporator 5)
- SORCS1 (sortilin related VPS10 domain containing receptor 1)
- C5orf34 (chromosome 5 open reading frame 34)
- QPCTL (glutaminyl-peptide cyclotransferase like)
- PNPLA5 (patatin like domain 5, triacylglycerol lipase)
- CGNL1 (cingulin like 1)
- ZNF114 (zinc finger protein 114)
- LRP6 (LDL receptor related protein 6)
- EPS8L1 (EPS8 signaling adaptor L1)
- ANAPC2 (anaphase promoting complex subunit 2)
- FOXH1 (forkhead box H1)
- SRRM2 (serine/arginine repetitive matrix 2)
- DHRS1 (dehydrogenase/reductase 1)
- ARMC1 (armadillo repeat containing 1)
- ZDHHC7 (zDHHC palmitoyltransferase 7)
- MLLT6 (MLLT6, PHD finger containing)
- TBC1D17 (TBC1 domain family member 17)
- METTL4 (methyltransferase 4, N6-adenosine)
- BNIP1 (BCL2 interacting protein 1)
- NONO (non-POU domain containing octamer binding)
- AKR1C1 (aldo-keto reductase family 1 member C1)
- H1-5 (H1.5 linker histone, cluster member)
